POLR2C
Homo sapiens, Harmonizome dataset CM4AI KOLF21J CRISPRi Gene Perturbation Atlas

polymerase (RNA) II (DNA directed) polypeptide C, 33kDa. This gene encodes the third largest subunit of RNA polymerase II, the polymerase responsible for synthesizing messenger RNA in eukaryotes. The product of this gene contains a cysteine rich region and exists as a heterodimer with another polymerase subunit, POLR2J. These two subunits form a core subassembly unit of the polymerase. A pseudogene has been identified on chromosome 21. [provided by RefSeq, Jul 2008] (NCBI Entrez Gene Database, 5432)

Set type: gene perturbation
Association: gene-gene perturbation associations by differential expression of gene A following perturbation of gene B
Measurement: gene expression by RNA-seq

Increased expression (344):
ZNF584, TUBA8, PTGES, NKD2, KREMEN2, CYP2C18, HOGA1, CAMTA2, LYST, SERP2, CCDC62, POM121L2, SEMA4A, LRRK1, CAPN6, MOCS3, LRTM1, REEP6, KCNH1, OTOGL, TLE2, TMEM187, MMP19, CD79B, TTYH2,
CHRNE, ACBD4, REC114, TMEM25, ZNF25, ZC3H10, COQ6, ZNF526, SLC16A3, MOG, MCOLN1, RIN3, PDCD1LG2, CNN1, H4C2, AOC2, TMEM74, ECRG4, GYPE, EPHA8, ZNF154, HPS6, HAS1, H4C6, H2AC1,
CCDC71, LGI4, MT1E, GDPD5, JOSD2, ZNF18, NAPSA, FGF22, SHC2, PIGZ, PDE7B, BGLAP, DNAJC5G, PROKR1, FLI1, ZBTB42, ZNF287, TTLL13, PIGH, KCNJ3, UQCRHL, GHRL, MSS51, ZNF582, RETSAT,
C19orf73, TMEM175, TNFSF13, ELF4, WDR88, MS4A4E, DPEP1, TCL1B, DMGDH, HORMAD2, HAVCR2, PRICKLE3, DDIT4L, NCMAP, JRKL, ZFP57, SUV39H1, UNC13C, SULT1A3, FAM86B2, ZBTB47, MYBPC1, SLC26A9, CTRL, PI15,
OGDHL, FUCA1, GUF1, BOLA2B, MSC, MEF2C, CATSPERT, AANAT, CCER2, TRPC7, RSBN1L, ADD3, IQUB, CEACAM1, TBC1D3B, SLC2A2, APOBEC3B, ANO1, PELI3, ACTL6B, XKRX, RASD2, SPATA20, ZNF527, PANK4,
BGN, MAP3K4-AS1, PNMA8C, RAMACL, H4C14, CFAP100, ODAD4, RIPOR3, POU2AF3, CFAP119, LRATD1, SMIM38, GRAMD2A, TRMO, GOLGA6L7, GNGT2, GIPC3, BHLHE41, REP15, ATP12A, CKM, KCNG2, FPGT, GAPDHS, SNX21,
COX6B2, PCDHB11, ZFP28, PTPRA, WSCD2, PPP2R5B, RBM34, DNAI2, ZNF98, FSIP2, MSX1, GGACT, OVOL3, PRDM7, NPIPB6, GDF5, PABPC1L2A, FAM131C, SAMD10, RBM44, RGS20, PIWIL1, PIWIL2, PLEKHD1, PRR19,
CCK, TBX6, SCIMP, TLR2, KLHL32, ZNF536, FNDC1, PLSCR2, IGFBP5, IGFBP3, PLAT, TTLL11, EDN3, DYDC2, AMIGO2, S100A13, CDHR5, TIGD6, RARB, MAP3K19, MIEF2, CCDC159, RPA4, CBFA2T3, CERCAM,
TSACC, RHBG, ITLN2, AJAP1, TSPAN10, GNG3, PAG1, NBPF8, TIGIT, SSUH2, MORC3, C22orf15, ZNF366, ADAM2, KCNF1, HSD17B1, PLAC8, INCA1, ADGRD1, GPHA2, KCTD19, QPCT, ADAP2, ABLIM3, C11orf42,
SPATA16, KLHDC1, CDC42EP2, TM4SF18, PYY, PCSK4, SCNN1B, ZNF750, CCDC22, EMP1, INPP4B, PCDHGA6, XG, CPZ, MROH8, MROH9, SCARF2, EMILIN1, EGR2, BMPER, KLK3, PRPH, PTPN22, GOLGA8A, STOML2,
ANG, LGR5, ZNF699, NUDT17, RNASEL, PROM2, SNAI1, HRK, GRM6, OGFOD2, CHTF8, SUSD5, APCDD1, TIE1, CFAP54, MPL, NLRP14, RASSF9, MYO1H, GALR3, HMX1, PODNL1, STK36, RPH3A, STOML1,
HBZ, CHRNA10, NPIPA7, SLC25A25, ZNF774, AGBL1, FBLN7, GAD1, CLCNKA, HYKK, PECAM1, OR2H2, BCAS1, EPN3, PLEKHB1, VWC2, URGCP, DNAJB9, DNAJB7, BAAT, SMIM5, CLNK, AHSG, ANGPTL5, TNS2,
ADAM28, CD164L2, TDRD9, KCNJ13, SDF4, RANGAP1, ZNF599, CCDC14, PHB1, DIS3L, SCAMP2, FBXL16, GEMIN6, EMC8, CEP20, RBM22, APPL2, KPNA3, MRRF, SLC29A1, MINK1, BLCAP, DHCR24, CSAD, VGF,
SORCS2, ZNF571, ZNF579, LRRCC1, KBTBD7, ISG20, IGF2BP1, NR1D2, ARAP3, REV3L, TTC3, AARSD1, COPRS, RAD21, NCK1, AKAP11, UBA5, MED14, DHX33

Decreased expression (181):
PCYOX1L, DIRAS1, C6orf141, PARP16, FGF14, SYCP2L, PRKCE, LRP1B, GRK4, TMCO6, PLEKHG2, BTN2A1, SLC35F4, SSBP4, FN3KRP, CCNQ, GNE, ZFYVE19, SPDYA, GDAP1L1, SPARCL1, MEX3B, S1PR2, FLNC, ZNF829,
RPL35A, LAT2, C1QTNF4, VPS39, PCBP4, RAB11FIP4, TMEM26, TRPC3, MAPRE3, HMSD, DCDC1, CRTC2, SULT1A1, ZNF184, CA10, HAAO, CCDC39, SLFN12, CORO2B, RNF32, TWIST2, ZNF669, VPS9D1, MAGEE1, CAV2,
TBC1D12, CIAO3, LPAR6, ANKMY1, NOX4, FKBP2, FOS, ABHD12B, TNNI3K, UGT3A1, HTRA3, NEURL1, TRIM21, RADX, VASN, SP140L, ZBTB7B, CCDC174, CCL26, FEZ1, MAN1C1, PNMA1, PARM1, CCNE2, ZNF12,
PPP5C, TRPT1, HP1BP3, ZNF329, PNPO, CARS2, BTD, CALCOCO2, ANKRD16, IGSF5, PSMD14, LDLRAP1, FAM117B, ATPSCKMT, SPOCK3, CLMB, YDJC, GAB2, FBXO34, FAU, UNC79, PRR12, CNOT2, PSME3, DDX5,
CCDC28B, DYRK3, S100A10, KIF24, ZNF438, PEX6, TTC5, NOP56, BCR, SUMF2, PTBP1, ASF1B, ABHD12, ZNF322, ZNF236, ZFAND4, PRRC2A, FAM124A, NDUFAF4, TBC1D8, LMBRD2, PGF, RNF113A, CPT1A, TMEM127,
ZBTB49, TNFRSF10C, CDC50B, ABCB8, ARMC10, SEC11A, TENM4, RAB1A, ZNF250, G6PD, FGD5, RAB6A, ZNF10, NINL, RPS26, LIN52, PKN2, CLK3, ATP6V0B, SGIP1, TCF20, A2ML1, BCAS3, HSD11B1L, ROBO3,
ZNF674, CAV3, FKBP9, ATOSA, DHFR2, PRSS23, ADCK1, SEMA3A, ALG10, ZNF691, P4HA1, FAT3, NOCT, FXYD1, TMX4, NUP37, SYBU, DYNLT2, NKX1-2, MBOAT1, ACBD7, FAM3A, MEF2B, SNX11, STK39,
ZNF189, CCDC120, CHDH, RETREG1, RPS15, DCAF13
